# CPC012 PC3 6H-BRD-K05562558-10.0

Organism: Homo sapiens
Source: Enrichr library LINCS L1000 Chem Pert
Set type: genes differentially expressed after treatment with a drug or compound
Resource: https://clue.io/

Up-regulated or higher (29):
AKT3, ALDOB, ANKRA2, AOAH, AP1M2, ATG12, BABAM2, CACNA1C, CCR9, CD33, CEP135, CEP83, CGREF1, COL19A1, DAP, DENR, DNAH3, ESRRA, GPAA1, GYPA, HEMK1, HLF, HLTF, HNRNPH2, HSPH1,
IGHM, PHGDH, PTK2B, SGF29

Down-regulated or lower (12):
ACSF2 CCNC FBXO21 ITGA5 ITIH4 KCNF1 KRT31 NEMP1 NPM1 NRG1 TBX10 TMEM230
